Gene list: BRD-K62289640_-666_MCF7_24.0_h_10.0_um
Species: Homo sapiens
Database: Harmonizome dataset LINCS L1000 CMAP Signatures of Differentially Expressed Genes for Small Molecules
Set type: small molecule perturbation
Association: gene-small molecule associations by differential expression of gene following small molecule perturbation
Measurement: gene expression by L1000 assay

Increased expression (131):
1060P11.3, ADM, AKAP17A, ANKRD10, ANKRD28, APOLD1, AREG, ARF4, ARFGAP3, ARHGEF2, ATF3, ATP1B1, BHLHE40, BTG1, CCNA1, CCNL1, CD200, CD55, CLDND1, COL11A1, COL1A1, CRY1, CXCL8, CYP1B1, DCN,
DDIT3, DDIT4, DNAJB9, DUSP1, DUSP4, DUSP5, E2F2, EDEM1, EIF1, EIF2AK3, FKBP11, FNBP4, FNDC3A, FNDC3B, FOS, FOSB, GADD45A, GADD45B, GEM, GFPT1, GLRX, GPM6B, H2AC6, H2BC8, H3-3B,
HERPUD1, HES1, HIVEP2, HMOX1, HSPA13, HSPA1A, HSPA6, IER3, IER5, IFRD1, IL13RA2, INPP4B, JUNB, KDM3A, KLF10, KLF4, KRT23, MAFF, MAP1LC3B, MBNL2, MYC, NAMPT, NBPF10, NFKBIA, NOTCH2NLA,
NR4A2, NT5E, NUCB2, OPN3, PELI1, PLIN2, PLK2, PPP1R15A, PTP4A1, PTX3, RAP1GAP, RELB, RGCC, RIOK3, RYBP, S100P, SAT1, SEC24D, SEC31A, SEC62, SFRP4, SH3YL1, SLC2A3, SLC7A11, SMIM7,
SNAI2, SNHG32, SOD2, SPART, SPRY2, SUCO, TAC1, TDO2, TFPI2, TGIF1, THBS2, TIPARP, TLK2, TNFAIP3, TNFAIP6, TOMM20, TRIM2, TUBB2B, TWIST1, TXNRD1, UFM1, VAV3, VEGFA, WIPI1, WSB1,
ZBTB18, ZFAND5, ZFP36, ZIC1, ZNF292, ZNF91

Decreased expression (79):
ABCC6, ACOT7, ADI1, AHNAK2, AK4, ARPC4, ATF5, ATOX1, ATP6V0E2, B3GNT1, BDH1, BIRC5, CCNA2, CCND1, CDK1, CETN2, CLU, CSTA, CTSC, CXADR, CYP4B1, ECHS1, FABP5, FEN1, FLNA,
GGH, GINS2, GTF2H5, ICMT, IDH2, LAGE3, LAP3, LIG1, MAFB, MCM3, MREG, MRPL12, MYBL2, MYCBP, NDN, NHERF1, NIPSNAP1, NME4, NPEPL1, PAFAH1B3, PAK1, PCCB, PCLAF, PCNA, PEBP1,
PITX1, PLBD1, PLK1, POLE2, POLR2L, POLR3K, PTGDS, QDPR, RAD51C, RPA3, RRM2, SELENOP, SELENOW, SMARCD2, SNRNP25, SORD, SRC, SRSF6, TAX1BP3, TMEM106C, TMEM164, TRIP13, TSPAN4, TSPAN6, TUBB,
TUSC2, UNG, ZNF185, ZWINT
